Organism: Homo sapiens
Source: Enrichr library Table Mining of CRISPR Studies
Set type: hits from tables of published CRISPR screens

Genes (13):
- TIPIN (TIMELESS interacting protein)
- RCN2 (reticulocalbin 2)
- ALDOA (aldolase, fructose-bisphosphate A)
- ECT2 (epithelial cell transforming 2)
- RASD1 (ras related dexamethasone induced 1)
- BZW1 (basic leucine zipper and W2 domains 1)
- RPL13A (ribosomal protein L13a)
- RPF1 (ribosome production factor 1 homolog)
- TIMP2 (TIMP metallopeptidase inhibitor 2)
- SENP5 (SUMO specific peptidase 5)
- SPINT2 (serine peptidase inhibitor, Kunitz type 2)
- POTEF (POTE ankyrin domain family member F)
- RPAP3 (RNA polymerase II associated protein 3)

Gene list: PMC6723146 (Table2)
Study: PMC6723146
